Organism: Homo sapiens
Source: Harmonizome dataset CMAP Signatures of Differentially Expressed Genes for Small Molecules
Set type: small molecule perturbation
Association: gene-small molecule associations by differential expression of gene following small molecule perturbation
Measurement: gene expression by microarray

Increased expression (100):
- SYNPO (synaptopodin)
- ARHGAP35 (Rho GTPase activating protein 35)
- MAP2 (microtubule associated protein 2)
- KLF3 (KLF transcription factor 3)
- FMO4 (flavin containing dimethylaniline monoxygenase 4)
- NR3C1 (nuclear receptor subfamily 3 group C member 1)
- C21orf91 (chromosome 21 open reading frame 91)
- MALL (mal, T cell differentiation protein like)
- ACTA1 (actin alpha 1, skeletal muscle)
- MUC3B (mucin 3B, cell surface associated)
- IGLJ3 (immunoglobulin lambda joining 3)
- MDFI (MyoD family inhibitor)
- KHSRP (KH-type splicing regulatory protein)
- SLC7A11 (solute carrier family 7 member 11)
- ZMIZ2 (zinc finger MIZ-type containing 2)
- TMT1A (thiol methyltransferase 1A)
- ATN1 (atrophin 1)
- OR7E47P (olfactory receptor family 7 subfamily E member 47 pseudogene)
- PARD6B (par-6 family cell polarity regulator beta)
- RFX7 (regulatory factor X7)
- PLEKHO1 (pleckstrin homology domain containing O1)
- HR (HR lysine demethylase and nuclear receptor corepressor)
- NBL1 (NBL1, DAN family BMP antagonist)
- BLZF1 (basic leucine zipper nuclear factor 1)
- KRT17 (keratin 17)
- CXCR4 (C-X-C motif chemokine receptor 4)
- ARHGAP45 (Rho GTPase activating protein 45)
- MRPL44 (mitochondrial ribosomal protein L44)
- RBP4 (retinol binding protein 4)
- CDK6 (cyclin dependent kinase 6)
- RARA (retinoic acid receptor alpha)
- LARP6 (La ribonucleoprotein 6, translational regulator)
- IFIT1 (interferon induced protein with tetratricopeptide repeats 1)
- DDIT4 (DNA damage inducible transcript 4)
- RIGI (RNA sensor RIG-I)
- RNF6 (ring finger protein 6)
- RTEL1 (regulator of telomere elongation helicase 1)
- SUPT3H (SPT3 homolog, SAGA and STAGA complex component)
- NXT2 (nuclear transport factor 2 like export factor 2)
- ODAD2 (outer dynein arm docking complex subunit 2)
- SOX9 (SRY-box transcription factor 9)
- IFT122 (intraflagellar transport 122)
- CLCN7 (Cl-/H+ antiporter 7)
- KDM5A (lysine demethylase 5A)
- STX1A (syntaxin 1A)
- CCDC88A (coiled-coil and HOOK domain protein 88A)
- IFIT2 (interferon induced protein with tetratricopeptide repeats 2)
- DNAH17 (dynein axonemal heavy chain 17)
- PROX1 (prospero homeobox 1)
- ALDH3B2 (aldehyde dehydrogenase 3 family member B2)
- PRSS16 (serine protease 16)
- NFKBIL1 (NFKB inhibitor like 1)
- ZCCHC24 (zinc finger CCHC-type containing 24)
- CEACAM7 (CEA cell adhesion molecule 7)
- FNTB (farnesyltransferase, CAAX box, subunit beta)
- PAIP2B (poly(A) binding protein interacting protein 2B)
- EXTL3 (exostosin like glycosyltransferase 3)
- CYP2U1 (cytochrome P450 family 2 subfamily U member 1)
- CNGB3 (cyclic nucleotide gated channel subunit beta 3)
- TUBGCP3 (tubulin gamma complex component 3)
- DCAF1 (DDB1 and CUL4 associated factor 1)
- EGR1 (early growth response 1)
- H2BC11 (H2B clustered histone 11)
- FBXL2 (F-box and leucine rich repeat protein 2)
- OASL (2'-5'-oligoadenylate synthetase like)
- HMOX1 (heme oxygenase 1)
- HP1BP3 (heterochromatin protein 1 binding protein 3)
- CHAC1 (ChaC glutathione specific gamma-glutamylcyclotransferase 1)
- NUMA1 (nuclear mitotic apparatus protein 1)
- ARTN (artemin)
- SLC41A3 (solute carrier family 41 member 3)
- NEFM (neurofilament medium chain)
- STAM2 (signal transducing adaptor molecule 2)
- PMAIP1 (phorbol-12-myristate-13-acetate-induced protein 1)
- ARL4C (ARF like GTPase 4C)
- MICAL1 (microtubule associated monooxygenase, calponin and LIM domain containing 1)
- PPP1R3C (protein phosphatase 1 regulatory subunit 3C)
- ST7 (suppression of tumorigenicity 7)
- CCNO (cyclin O)
- MIER2 (MIER family member 2)
- NFIB (nuclear factor I B)
- FAM184A (family with sequence similarity 184 member A)
- ATF3 (activating transcription factor 3)
- DYRK3 (dual specificity tyrosine phosphorylation regulated kinase 3)
- MRPL41 (mitochondrial ribosomal protein L41)
- PTPN21 (protein tyrosine phosphatase non-receptor type 21)
- ADAM22 (ADAM metallopeptidase domain 22)
- PAX2 (paired box 2)
- MED20 (mediator complex subunit 20)
- MAN1A1 (mannosidase alpha class 1A member 1)
- EPHA1 (EPH receptor A1)
- FGFR4 (fibroblast growth factor receptor 4)
- MAFF (MAF bZIP transcription factor F)
- SHARPIN (SHANK associated RH domain interactor)
- ITGB4 (integrin subunit beta 4)
- NAV2 (neuron navigator 2)
- TUBB2B (tubulin beta 2B class IIb)
- MBNL1 (muscleblind like splicing regulator 1)
- CALD1 (caldesmon 1)
- MFAP3L (microfibril associated protein 3 like)

Decreased expression (98):
AAAS, AARSD1, ACTR3B, ACVR2B, ADORA2B, AMDHD2, ARMC6, B4GALNT1, BMAL2, BRIX1, C11orf71, C5, CCNE1, CEBPZ, CHCHD7, CISH, CNNM4, COG4, CTDSP1, CTSV, DCUN1D2, DEAF1, DNAJC11, DNAJC13, DRAP1,
DVL1, E2F8, ECSIT, EHD3, FDXR, FEM1C, FXN, GATB, GCHFR, GLCE, GNL1, GTPBP3, GUF1, HOXC11, ICE2, KBTBD4, KCNN4, LGR4, LY6D, LY6E, MAGEF1, MAMLD1, MMD, MORC3, MPI,
MSX1, MXD3, MYLIP, NRGN, P3H4, PACS1, PDP1, PKN1, POLH, PPIP5K2, PROCR, PRODH, PTPRG, PTPRU, PUS7L, RBM15B, REEP4, RLN2, SARS2, SAV1, SDF2, SLC9A1, SNIP1, SOWAHC, SOX12,
SPATA2L, STIMATE, SUZ12P1, TBL1XR1, TCTA, TESK1, TGFBRAP1, TIMM50, TRMT13, TRNAU1AP, TSPAN14, UBQLN4, VWA1, XKR8, XRCC3, XYLT2, YIPF3, ZNF184, ZNF226, ZNF268, ZNF276, ZNF767P, ZNF813

Set: haloperidol-6923
